# CPC003 PC3 24H-ag 555-10.0

Organism: Homo sapiens
Source: Enrichr library LINCS L1000 Chem Pert
Set type: genes differentially expressed after treatment with a drug or compound
Resource: https://clue.io/

Up-regulated or higher (22):
C1orf56, GNAI3, FBXO9, NKAPD1, WASHC3, BBS4, DNAH9, HEBP1, CACYBP, CBLL1, ARHGEF15, ADH5, C5, PLCE1, RPA2, COLGALT2, GRN, CEP76, VAV3, CPD, PAX4, PTK2B

Down-regulated or lower (12):
- ZNF783 (zinc finger protein 783)
- ZNHIT6 (zinc finger HIT-type containing 6)
- ZNF79 (zinc finger protein 79)
- TRIB1 (tribbles pseudokinase 1)
- RECK (reversion inducing cysteine rich protein with kazal motifs)
- ZNHIT3 (zinc finger HIT-type containing 3)
- GFI1B (growth factor independent 1B transcriptional repressor)
- ZWILCH (zwilch kinetochore protein)
- ZNF787 (zinc finger protein 787)
- ZSCAN2 (zinc finger and SCAN domain containing 2)
- BID (BH3 interacting domain death agonist)
- CAPN10 (calpain 10)
